Organism: Homo sapiens
Source: Enrichr library LINCS L1000 Chem Pert
Set type: genes differentially expressed after treatment with a drug or compound
Resource: https://clue.io/

Up-regulated or higher (52):
PLSCR2, SRC, SDC1, ZNF83, SNAPC3, SLC30A10, PTMA, TCF20, COL19A1, ARHGAP15, SOD2, PDE4DIP, IKZF1, CCDC59, PRCP, CDK10, KLF3-AS1, HGF, SLC29A1, SLC22A1, SPINK2, GAPDH, RFPL2, TAOK2, MYO10,
NR4A2, IGHA1, NPM3, RNASEH2A, TRIM13, CMAS, ITIH4, ART3, LHX2, PLXNA1, NR3C1, CASP6, SRGN, LSM14A, KIF22, EXT1, PLXNB1, IL17RC, SLC3A2, CTSL, NPM1, CTBS, ADD3, EID1, SQLE,
PRKD3, RTN3

Down-regulated or lower (57):
ABHD2 ABL1 ACSL3 ADAM17 ADGRB3 ADM AK2 AKR1C3 ALDH7A1 AMZ2 APMAP ASS1 ATF5 ATP2A3 ATP6AP2 ATP7A BNC2 C14orf93 C19orf53 CAPNS1 CASKIN2 CCHCR1 CCL18 CDC14B CDK1
CLCNKB CLDN18 CRB1 CRISP3 CRK DCHS1 DHRS9 DRD1 DUSP7 EIF1AX ELAVL4 FYN GIT2 GNG5 GNL3L GRN HADHA HLA-DRA HSPA13 IKBKE ITGA2 LOC644450 PGGT1B PIK3C2B PIN1
PLS1 RETREG2 RNH1 RPIA TBPL1 TMEM231 USP14

Gene list: CPC018 PHH 24H-pd 102807-10.0
